Organism: Homo sapiens
Source: Enrichr library Proteomics Drug Atlas 2023
Set type: proteins whose abundance changes after treatment with a compound
Resource: https://www.nature.com/articles/s41587-022-01539-0

Up-regulated or higher (146):
- TLR9 (toll like receptor 9)
- CARNMT1 (carnosine N-methyltransferase 1)
- TBP (TATA-box binding protein)
- MIEN1 (migration and invasion enhancer 1)
- COA5 (cytochrome c oxidase assembly factor 5)
- SLC25A21 (solute carrier family 25 member 21)
- PET100 (PET100 cytochrome c oxidase chaperone)
- ZBTB12 (zinc finger and BTB domain containing 12)
- PEX26 (peroxisomal biogenesis factor 26)
- ZNF576 (zinc finger protein 576)
- RTL8C (retrotransposon Gag like 8C)
- NAGA (alpha-N-acetylgalactosaminidase)
- TEAD2 (TEA domain transcription factor 2)
- LSM11 (LSM11, U7 small nuclear RNA associated)
- RNPEPL1 (arginyl aminopeptidase like 1)
- ASB3 (ankyrin repeat and SOCS box containing 3)
- PPHLN1 (periphilin 1)
- BPNT1 (3'(2'), 5'-bisphosphate nucleotidase 1)
- ATAD2B (ATPase family AAA domain containing 2B)
- TMEM14C (transmembrane protein 14C)
- MEST (mesoderm specific transcript)
- ZNF417 (zinc finger protein 417)
- PIWIL2 (piwi like RNA-mediated gene silencing 2)
- PEX1 (peroxisomal biogenesis factor 1)
- FBXL6 (F-box and leucine rich repeat protein 6)
- RNASEH1 (ribonuclease H1)
- MICAL2 (microtubule associated monooxygenase, calponin and LIM domain containing 2)
- TMTC2 (transmembrane O-mannosyltransferase targeting cadherins 2)
- TVP23C (trans-golgi network vesicle protein 23 homolog C)
- RPGR (retinitis pigmentosa GTPase regulator)
- BET1 (Bet1 golgi vesicular membrane trafficking protein)
- RGN (regucalcin)
- ANTKMT (adenine nucleotide translocase lysine methyltransferase)
- COX18 (cytochrome c oxidase assembly factor COX18)
- YAF2 (YY1 associated factor 2)
- MOCS1 (molybdenum cofactor synthesis 1)
- SOCS2 (suppressor of cytokine signaling 2)
- CASKIN1 (CASK interacting protein 1)
- ZBTB4 (zinc finger and BTB domain containing 4)
- SURF2 (surfeit 2)
- CEP295 (centrosomal protein 295)
- MPND (MPN domain containing)
- SEZ6L2 (seizure related 6 homolog like 2)
- ASAH1 (N-acylsphingosine amidohydrolase 1)
- ABCD4 (ATP binding cassette subfamily D member 4)
- PCGF3 (polycomb group ring finger 3)
- MORC4 (MORC family CW-type zinc finger 4)
- RNF220 (ring finger protein 220)
- RWDD2B (RWD domain containing 2B)
- ALDH1A1 (aldehyde dehydrogenase 1 family member A1)
- DCHS2 (dachsous cadherin-related 2)
- CCNL1 (cyclin L1)
- CHAC1 (ChaC glutathione specific gamma-glutamylcyclotransferase 1)
- OXNAD1 (oxidoreductase NAD binding domain containing 1)
- PIGQ (phosphatidylinositol glycan anchor biosynthesis class Q)
- TSLIG3C (tRNA splicing ligase complex subunit 3C)
- HDDC2 (HD domain containing 2)
- TAF2 (TATA-box binding protein associated factor 2)
- KIFAP3 (kinesin associated protein 3)
- MGA (MAX dimerization protein MGA)
- UBE2D3 (ubiquitin conjugating enzyme E2 D3)
- BAD (BCL2 associated agonist of cell death)
- SLC35F2 (solute carrier family 35 member F2)
- NEK3 (NIMA related kinase 3)
- NOL11 (nucleolar protein 11)
- WWC2 (WW and C2 domain containing 2)
- B4GALT2 (beta-1,4-galactosyltransferase 2)
- PSMG4 (proteasome assembly chaperone 4)
- TBCK (TBC1 domain containing kinase)
- RNF135 (ring finger protein 135)
- SMAD3 (SMAD family member 3)
- MYO15A (myosin XVA)
- DRC4 (dynein regulatory complex subunit 4)
- NR2F2 (nuclear receptor subfamily 2 group F member 2)
- USP53 (ubiquitin specific peptidase 53)
- CAV2 (caveolin 2)
- SCAPER (S-phase cyclin A associated protein in the ER)
- LRRC8B (leucine rich repeat containing 8 VRAC subunit B)
- MTERF3 (mitochondrial transcription termination factor 3)
- DCAF5 (DDB1 and CUL4 associated factor 5)
- EGR1 (early growth response 1)
- LTBP1 (latent transforming growth factor beta binding protein 1)
- TOMM5 (translocase of outer mitochondrial membrane 5)
- EMC10 (ER membrane protein complex subunit 10)
- SEL1L3 (SEL1L family member 3)
- PLPP6 (phospholipid phosphatase 6)
- TUBE1 (tubulin epsilon 1)
- CEP63 (centrosomal protein 63)
- CDC42SE2 (CDC42 small effector 2)
- ZC3H14 (zinc finger CCCH-type containing 14)
- ATP6V1F (ATPase H+ transporting V1 subunit F)
- CCDC112 (coiled-coil domain containing 112)
- BRF2 (BRF2 general transcription factor IIIB subunit)
- WASF3 (WASP family member 3)
- ARSD (arylsulfatase D)
- COMMD3 (COMM domain containing 3)
- SBSN (suprabasin)
- SESN1 (sestrin 1)
- HEMK1 (HemK methyltransferase 1, mitochondrial release factors N(5)-glutamine)
- VPS11 (VPS11 core subunit of CORVET and HOPS complexes)
- ITFG1 (integrin alpha FG-GAP repeat containing 1)
- CERS6 (ceramide synthase 6)
- TRMT13 (tRNA methyltransferase 13)
- GTF3A (general transcription factor IIIA)
- TXNRD3 (thioredoxin reductase 3)
- NUDT15 (nudix hydrolase 15)
- CHAC2 (ChaC glutathione specific gamma-glutamylcyclotransferase 2)
- TASP1 (taspase 1)
- ABHD2 (abhydrolase domain containing 2, acylglycerol lipase)
- PRICKLE3 (prickle planar cell polarity protein 3)
- ADGRF1 (adhesion G protein-coupled receptor F1)
- CEP112 (centrosomal protein 112)
- DDX4 (DEAD-box helicase 4)
- STC2 (stanniocalcin 2)
- EED (embryonic ectoderm development)
- FBLL1 (fibrillarin like rRNA 2'-O-methyltransferase 1)
- CAMK1 (calcium/calmodulin dependent protein kinase I)
- BTBD1 (BTB domain containing 1)
- RNF8 (ring finger protein 8)
- PVR (PVR cell adhesion molecule)
- WDR20 (WD repeat domain 20)
- NCOR1 (nuclear receptor corepressor 1)
- PPP2CA (protein phosphatase 2 catalytic subunit alpha)
- SF1 (splicing factor 1)
- ZNF3 (zinc finger protein 3)
- GPN3 (GPN-loop GTPase 3)
- TRAIP (TRAF interacting protein)
- ALS2CL (ALS2 C-terminal like)
- PDSS1 (decaprenyl diphosphate synthase subunit 1)
- ADCY6 (adenylate cyclase 6)
- GREB1 (growth regulating estrogen receptor binding 1)
- TRIM29 (tripartite motif containing 29)
- ODC1 (ornithine decarboxylase 1)
- TLE5 (TLE family member 5, transcriptional modulator)
- TAF1A (TATA-box binding protein associated factor, RNA polymerase I subunit A)
- CASP2 (caspase 2)
- RRP7A (ribosomal RNA processing 7 homolog A)
- ALDH1A3 (aldehyde dehydrogenase 1 family member A3)
- SMPD1 (sphingomyelin phosphodiesterase 1)
- DNLZ (DNL-type zinc finger)
- TMEM64 (transmembrane protein 64)
- RPL22L1 (ribosomal protein L22 like 1)
- COX15 (cytochrome c oxidase assembly factor COX15)
- TIMM8A (translocase of inner mitochondrial membrane 8A)
- COMMD6 (COMM domain containing 6)
- DTWD2 (DTW motif tRNA-uridine aminocarboxypropyltransferase 2)

Down-regulated or lower (142):
UBE2G2, CROCC2, LPIN1, MRPL42, PSIP1, SLC2A13, GON7, MYL6B, GALNT14, MARCKS, ARL8A, KHSRP, BAG3, KDM4D, HNF4A, STMN2, FGFBP1, FOXP1, STX1A, AHR, RAB26, PHPT1, IGBP1, BLOC1S5, DNAH1,
NFE2L1, DPYSL2, PREX1, HMGCR, KMT2B, PLEKHG1, PRSS23, SERINC1, PDIA4, SLC39A3, CEP85L, CD63, ZYX, FHIT, OMA1, TNFSF9, CDC42EP3, FAM107B, SLC6A8, IGFN1, PLK4, SLC22A5, NFXL1, IRF6, MOSPD3,
PDLIM3, COMMD10, PSAP, NSFL1C, CETN1, PTMS, TMEM135, ZNF503, RAMAC, MRPL32, PPP1R14C, TFAP4, IFITM3, NRXN3, PNKD, TREX1, PCSK5, EMC8, ICA1, SS18, ITM2B, MT1X, BRD8, OPTN, KLC3,
MIB2, GLA, LPP, DCAF16, PDLIM1, NCOA4, MYH1, NR1D2, KIAA0513, UNC119, ADGRG1, MCRIP2, DHRS1, DPY19L4, GMNN, FUBP1, AXIN2, MAGEB1, WTAP, PRRX2, PCSK9, CDC26, MISP3, DOCK11, BLOC1S3,
IFT22, SPNS1, ABCA13, ACYP2, GCC1, NPC2, APOE, NDEL1, SLC6A6, SH2D5, ACTBL2, SEMG1, ZNF771, MFGE8, CRCP, ZNF624, MAN2A2, MYBPC1, TGFB1I1, MTFR1L, DBNL, KANK3, JPT2, ABTB1, KCNK5,
RNF7, STMN1, LRP5, CNBP, MLLT6, ILRUN, TANC2, CBR3, APOB, TSC22D4, TSSC4, CAND2, TUBAL3, MIIP, NPDC1, ARID5B, TNS2

Gene set: NSC95682
